Gene list: Gabexate
Species: Homo sapiens
Database: Enrichr library LINCS L1000 Chem Pert Consensus Sigs
Set type: genes differentially expressed after treatment with a drug or compound
Resource: https://maayanlab.cloud/sigcom-lincs/#/Download

Up-regulated or higher (247):
FGR, STAT6, UGCG, TMSB15A, CAVIN2, FRY, BACH1, TFEC, SUCLG1, CDC20, COMMD8, MMP9, ELANE, PRC1, RAB32, PEG3, MT1H, SMYD2, HLF, CDC42, STARD13, SQOR, IFITM1, HMMR, WSB1,
MT1M, CNPY3, CDK6, PLSCR4, GATA6, MAPK6, BCAM, CXCL10, IFI44, KCND3, ARPP21, TNFSF10, GUCY1B1, SUB1, BECN1, ARG1, ALDH3A2, UBE2C, ABAT, PNMA2, DNAJB14, KIF20A, SAMSN1, PGC, DNAJA3,
LIMA1, KAZN, TUBB6, IRF8, MYRF, IFIT1, SLC4A4, KRT23, KRT10, RSAD2, TNS3, SOX11, ARMCX1, BASP1, CYB5A, C7, ZNF593, MNDA, MX2, CXCL13, EDN1, CTSG, DEFA4, TYMP, PPM1B,
ENPP1, MLLT11, CD36, AKAP7, MT1E, CES1, CDC25B, SLC1A1, RIN2, PCLAF, PMM2, DLGAP5, LGALS8, QTRT1, MT2A, LYN, SERPINA1, TTK, CCNF, MT1G, TK1, ISG15, S100A9, MINDY1, YME1L1,
TLE4, SNX10, TNFAIP2, MYD88, PUDP, CHI3L1, IMPA2, HERC5, ANXA4, ENC1, PLK2, ENPP2, LMCD1, CYP2E1, CCNA2, TIMM9, CLPX, OGFOD3, EML3, RACGAP1, CASP10, FKBP1B, BIRC5, CD177, OAS2,
EFR3A, FEN1, KLK5, CD48, APOBEC3B, RTN2, IFI30, ADAM10, DLC1, GCH1, KIF18B, DEPP1, BEX1, CAMKK2, TYMS, FMO5, NES, PDGFC, S100A12, AZU1, PIMREG, IFIT3, GAS1, FBXL12, RIMS3,
CASP1, NMT2, NKG7, RBP1, MT1F, SRC, STK26, PTX3, SLC11A2, IFITM2, AMOTL2, GINS1, PLBD1, SLC25A14, DCK, PLOD2, MAD2L1, POLE2, CA12, TMEM14A, RUFY3, FCN1, SERPINB2, IFI44L, CDKN3,
SOCS1, TTN, HOXA10, AZGP1, CDKN2A, CYP2C9, EFEMP1, CST3, PSTPIP2, PCNA, GPR183, IFIT2, GBP1, KANK1, ADGRL2, GGH, RNF128, RGS2, C4BPA, DTX4, MKNK1, FGB, PAXIP1, BST2, DAPK1,
CXCL11, HNMT, LGALS2, NAMPT, MAP3K8, IL32, GRN, DMXL2, EXT1, ZWINT, SCN3A, CYP1A2, CNTNAP2, LYZ, LMNB1, NADK, AQP9, PON3, OBSL1, PLIN2, PLAC8, CFB, XAF1, PRSS3, LY6E,
GTPBP8, RGS4, FPR1, DPP4, PDZK1IP1, RRM2, SUV39H1, GZMB, BCL6, LGALS3, NUDCD3, WT1, MT1HL1, CCL8, APOBEC3A, LAMA4, S100A8, WDR7, P4HTM, OPN3, SLC3A1, ACVR2B

Down-regulated or lower (249):
RHOF MFAP3L LTB ABCG1 UBFD1 ATP1A2 BCR DLD RHCG FOXF1 RIPK4 IL1B ZMYND8 HSPA1A CFD ITGA6 MKNK2 PIGP PERP MXI1 ABCC1 SKAP2 HLTF S100P MGP
ANXA1 LIMCH1 ABCC5 NR4A2 MICALL2 POU2AF1 LEF1 NOLC1 TMC6 MAP3K5 POLD4 FGF1 TPD52 FBLN5 XK TRIM29 SLC7A5 ACTA2 LRBA PLAT CSRP2 SEMA3C ID3 MAP1LC3B IQCK
GREM1 SLC7A11 UCP2 SLC27A6 SSPN A2M NDUFB4 PAMR1 MMP10 CETN2 STK39 UBE2E3 CD52 CST1 EIF3A ANO1 MAB21L2 CXADR WNK1 DSP QPCT HLA-DQA1 CLDN3 PCOLCE2 CASP2
HMOX1 AHNAK2 SMARCA1 SYNGR2 FHOD3 ECM1 SPRR3 LAMC2 GOLGB1 ELOVL2 CRKL TPPP3 EIF5A SEC62 PPP3CA MLF1 RGS10 PRKAR2B MFSD12 PLPPR4 NUP62CL MMP3 ITIH5 THBS4 CYTL1
STN1 TOM1L1 IGFBP5 FCGBP BTG3 AQP3 STEAP1 YPEL5 FZD7 STOM DYRK3 PDCD4 ENAH TOB1 ERMP1 ZDHHC6 MDK CNOT4 RREB1 UPK1B PNMA1 SORL1 CXCL14 COL15A1 TFAP2A
TRAF5 C3 ST13 KCNN4 PLPP2 AKR1B1 COPS8 SPA17 MECOM CD34 IER5 IPO13 USP9X GNAS LGALS4 SYNM IFT27 GPM6A NTRK2 STX1A HACD2 BHLHE41 HEY1 EHF PRAME
CDH1 EPCAM SLC47A1 PHKG2 CST6 BAMBI EZR RASA4 POU4F1 RRAGD PMEPA1 GDF15 RUNX3 AEBP1 NEBL ABLIM1 GPRC5A HLA-DRA AREG NPTX2 MATN2 COMP TRIM2 SPON1 HMG20B
PHKA1 TUBB2B KLF5 ADD3 TMBIM6 CLEC3B GPR87 ITPKB ESRP1 DDIT4 CLIC5 UQCRB SLC38A1 LAMB1 SH3GLB2 ACTG2 OLFM1 GPNMB TSC22D3 SERINC5 NCALD SLC35F2 GPM6B HLA-DPA1 SSR3
ACVR1 PODXL XPNPEP1 RNF114 CYB5R2 RAB4A MAF TAC1 KRT13 SH3BP5 PCDH9 VIM WSB2 BAG1 SEMA3A PCCA SATB2 PTHLH PIP4K2A FZD10 CPT1A DPY19L1 MAP7 CHAC1 FABP4
MSX1 RGCC HEBP2 SERPINA5 SLC12A2 HSPA2 SIK1 BEX4 MYH11 SLC39A8 PRKD3 GPR137B ATP6V1D TAB2 MSMB BIK CRABP2 MMP12 ARG2 WFDC1 PHLDA2 CDKN1A CD74 RAMP1
